A549 M344 1ΜM 24H
Homo sapiens, Enrichr library Sciplex Drug Perturbation Signatures 2025

Set type: genes differentially expressed after treatment with a drug or compound
Resource: https://jaspar.elixir.no/

Up-regulated or higher (499):
BICDL1, KHDRBS1, CAVIN1, AUTS2, ITGB1, TMEM115, S100A6, TPM3, MYCBP2, LAMB1, MACROD2, FRK, CST3, RPS16, RNASE1, IGFBP6, HSD17B12, SIPA1L1, SERTAD2, MAST4, MKNK2, UBE2E2, MAML3, PARD3, LIMCH1,
DCBLD2, AQP3, HIBADH, PHLDB2, GPRC5A, RPS24, PRKCSH, VPS13A, SLIT3, ACTG1, CD81, LAPTM4A, PIGS, H3-3B, FAT1, ZNF281, PKM, SEC63, METAP2, ITGA6, ACTR1A, EMP2, RDX, MIMS2, TENM3,
AKR1B1, FAM107B, SF1, CD44, HLA-E, PALLD, ITGA3, PDXK, RPL37, UBL4A, BRD7, TPM4, GSTP1, PGRMC2, IGF2R, RPS21, S100A10, ARID5B, ITGA2, TPR, MEIS2, PLEKHA8, RPS6KA5, HOMER2, RUSC2,
KRT8, F2R, SYTL2, ERN1, BABAM2, GPC6, TGFBR3, PTPRF, RAB29, SYNGR2, CAP1, RNF13, SEPTIN11, RPS27A, RPS8, PIK3CA, CKAP4, GOLGB1, DZIP1, PON3, SLC7A2, PLCH1, HADHA, LY6E, CLSTN1,
MMAB, SERPINE2, LDAH, ALPK2, FNDC3B, RPL7, EDA, CXCL5, ITPRID2, UTRN, SLC38A2, NDUFB6, ZFHX4, NECTIN3, ATP1B1, MARCHF9, LAMA4, FOXP1, SLC20A1, RACK1, MPP2, GUCY1A2, ADGRG6, ITM2B, NCOA7,
PM20D1, MYDGF, CLDN2, PTMA, PHF21A, SRGAP1, ST6GALNAC3, ZFP36L1, ATP5PB, RPS3, ARPC2, LTBP4, RPL19, ATP2B1, EML6, CHD1, TGOLN2, TGFB2, BICD1, PPP3CA, GRN, PON2, NFAT5, KIF3B, CYB5B,
COX6B1, BCAM, RHOBTB1, EGFR, FGG, CLCN3, MUSK, CYP24A1, CADM1, PIGM, TP63, ATP6V0D1, DNAJC3, OS9, RPLP2, HM13, EPAS1, ATOX1, RORA, IMMP2L, GDE1, LIPH, RPH3AL, PDE4B, TRIM66,
EGR1, FBN2, GGCX, COL5A2, ATP6V1A, SPTLC2, PTPRS, NUDT5, PLOD2, RTN3, UNC5D, FILIP1, GULP1, TRAM1, ASCC3, RAB8B, ZNF217, ALDH1A1, SLC27A2, IL18, RPLP1, CHST11, RNF167, ABHD3, PPM1H,
PEG10, CUX1, DNAJC1, BCL2L1, YIF1B, PPFIBP1, MYO5A, CTSB, HSP90B1, LGALS1, RPL28, DST, PTGS2, ZMYND8, HIF1A, LYST, TNIK, ATP8B1, TGM2, SOX12, DNAJC10, RPS6KA3, INPP4B, PDE3A, HLTF,
EEA1, ENOX1, ROBO1, DSPP, CLU, ANK3, SLC2A3, CANX, USP9X, CD59, TTC1, PTBP3, DGLUCY, BOD1L1, CEMIP2, CLPTM1, UCP2, CTSA, PRRC2C, ADAMTS6, NUCB1, RPL18, UBB, PTEN, PPM1L,
DHX40, RIMS2, MPG, PDK4, TNS4, AAK1, KLHL29, AHNAK, ZNF260, NR6A1, TNRC6B, ACAP2, IQGAP1, RPS5, SLC38A1, P4HB, SCD, ARHGAP18, SAMD11, AKR1C2, ERC2, TFPI2, ID1, UST, ROCK2,
TACC1, GNS, EPS8, TGFBI, ARMH1, CD70, PLA2G4A, CXXC1, ADNP, ABHD2, PCYOX1, SLC35D4, KTN1, SKIC3, LAMA5, WNT7B, RBMS1, DOCK4, GPC1, CHD4, LPP, RNASEK, PLD3, WDPCP, NEDD9,
MINDY2, SEL1L, NPTXR, PROCR, PRDX1, HPGD, ARL6IP5, SKP1, IGF2BP2, ATAD1, CNNM1, DMXL2, SSR2, RERE, PRAG1, ATP2B4, LXN, TMEM43, CPM, PDZD8, ATXN1, BMERB1, SPNS1, NBEA, MAML2,
HSPA5, PDLIM5, PSD3, PCM1, NONO, CSNK2A2, MLF2, FRMD5, RPS23, COX5B, BNC2, PGRMC1, RPS12, GALNT1, NEBL, SSR4, MTPN, KRT19, PHTF2, NUBPL, SYT1, AKR1C1, EIF4G3, THSD7A, ABLIM1,
TANC2, CNTN1, TMEM106B, SNX1, FLNA, ATP5F1B, RBM20, APLP2, ACTN4, VMP1, BLVRB, BMPR1B, KDM5B, SFMBT2, TMBIM6, BSG, MBNL1, EIF5B, ITGA5, BICC1, VCL, ANXA1, NFIA, HEG1, PLEKHH2,
WDR1, COX7A2, COL4A5, PRSS23, TLN1, PTMS, GPAA1, TMEM109, FGA, RPL13A, CEACAM6, SEMA3C, MEGF9, SERPINE1, MACF1, FLRT3, GNAI1, APH1B, RTN4, GNG11, MYO1E, CHD7, AHNAK2, LACTB, COL4A4,
PCED1B, MAP1B, DSG2, MXI1, TSPAN5, DNM3, DOCK5, CHGB, CACNB4, WDFY1, COX10, LEPROT, GPCPD1, KRT18, SORT1, NCEH1, DKK1, SPINT2, RTN2, SDK1, COBL, SFTPA2, CNIH4, TUBA1A, ZC3H4,
FKTN, SCGB1D1, RPLP0, EXOC6B, POLR2L, ZDHHC3, PRKCI, THSD4, COX6A1, SERPINB1, CORO1B, UGP2, GRIN2D, HNRNPU, RPS2, RPS9, ITPRIPL2, MARCKS, ANXA4, GDA, GNAI2, TNFSF15, RPS6, NHS, GINM1,
SET, EDEM3, MED13L, RPL23, SREBF1, CALR, MLEC, ITGAV, TMCC1, B4GALT1, PCDH9, ENAH, B3GALNT2, ADAM10, B2M, DPYSL2, ZMIZ1, VKORC1, TAX1BP1, ATP1A4, FKBP10, SPTBN1, CCDC80, TPI1, LAMP2,
FGD6, CRIP2, PITPNC1, AP2S1, SLC16A3, PUM1, HSD17B11, TM7SF3, SAMD12, ANKRD52, CRIM1, AKAP12, CLTC, HS2ST1, CTSD, SMIM14, RPL27A, EPHX1, CAMK1D, VEZT, CDK6, AKAP6, ITGB4, SATB2

Down-regulated or lower (500):
MAP7, NSMCE2, ARMH3, NUP205, CEP112, UBA2, ST3GAL3, ZNF618, FBXO11, PTGES2, PDS5A, MPRIP, DDX56, SPAG9, LDHA, SYNRG, NAP1L4, BAZ2B, ARSD, KPNB1, HMGCS1, CBFA2T2, TMEM230, ZBTB20, NQO1,
CSE1L, CREBBP, ANLN, NRF1, SH3D19, CAMK2D, CCDC138, HPCAL1, STAG2, CPPED1, PCDHB16, KIF13A, RPL23A, GSR, CTCF, MGST1, CDC25C, NOSTRIN, ALCAM, CERS6, PATJ, DDB2, CENPF, LDLRAD4, PHLPP1,
PUM2, SMG6, KIF18B, BRI3BP, EPC1, ZCCHC7, ETV6, WDR62, MUC5AC, GMDS, SEPTIN9, P4HA1, RNF19A, SKIL, CCNY, ATP9A, PKP4, KMT5B, CDK5RAP2, EZR, FTO, TANGO6, ARID4B, TMEM87A, URI1,
CRTAP, DOCK10, CPLANE1, DTNB, TBL1X, ZNF644, MARK3, UBTF, TCF25, DNM1, MAPK6, PACS1, LRBA, HDGF, LRRFIP2, KMT2E, FOXK1, SHANK2, SCFD1, LGALS12, AK1, CELF1, ARID2, MCM4, SMAD3,
CACNA1D, NEO1, DIAPH3, POLR2A, ALDH3A1, WDR59, KATNBL1, ZC3H14, SLC22A3, OSBPL10, BRCA1, GALM, AAGAB, CRK, ORC3, ASPM, UBR3, ABCC3, STRN, MDM2, RAD18, QRICH1, CLINT1, SUCLG2, EIF4B,
NF1, AGFG1, ABTB3, MAPK1IP1L, LUC7L3, CTTN, GFPT1, R3HDM1, NHSL1, PRC1, SMYD3, USP36, ANP32A, SETD5, SPATS2, ATP1B3, TBC1D8, WWC1, DIDO1, NSD1, NCAPG2, ATXN3, HNRNPUL1, TOP1, TCF7L2,
TTC17, KANK1, ACTR3, BIRC6, ERCC6L2, GCLC, PHGDH, TNS3, GAPDH, AKAP13, PRPF3, BAZ1B, LRIF1, SLC25A13, MYO18A, STK32B, SMAD6, ITGB5, THADA, ABCC1, EPB41L5, KIF14, TM4SF20, ARHGAP26, WDR70,
YWHAE, HJURP, NSD2, TGFBR2, LRP6, ATRN, MPHOSPH9, SYNJ2, BDP1, IRS2, ASH1L, IDE, TPX2, PLPP1, SLC25A2, NUP88, ITCH, POLK, MTCL1, CA12, POLE, DYNC1LI1, MAP4K3, TRPM7, TUBB,
SMC1A, PTPRG, GNAS, CMSS1, ADCY8, AKR1B10, CTNNA1, USP47, KIF21A, LRP10, XPO1, CBFB, PDE10A, LURAP1L, MIS18BP1, ANP32B, PLCB4, CHD3, SPIDR, TUBGCP5, FNBP4, PKN2, TNRC6A, RABL6, PRKAR2A,
TUBB4B, MTHFD1L, ARID1B, TRIO, NUFIP2, YWHAQ, SRBD1, ARHGAP11B, HSPA9, TOPBP1, WSB1, TFCP2, MMS22L, LARGE1, TXNRD1, RPAP2, PRKCA, RASA2, ARIH1, BCAS3, CBX5, OPHN1, KYNU, ANKRD44, SEC61A1,
ELF3, TM4SF4, TEAD1, SQSTM1, ACSL3, PTPRK, PARPBP, MUC5B, SLC41A2, YWHAZ, SMARCC1, MAP3K20, EGLN1, TNFRSF10B, SREBF2, ABL1, SRPK2, TMEM117, PRIM2, TUBA1B, MAST2, NOP58, NCOR1, AKAP10, ANKRD17,
STK24, KHDC4, ZRANB3, AVEN, KIFC3, ABCC2, WDR43, LLGL2, AP3B1, SPATS2L, HIPK2, GEN1, HERC2, TADA2A, EEF1D, DNAAF9, GCNT2, ANXA2, ERC1, RPRD2, PAN3, PCCA, CMIP, DARS1, TCF12,
NFATC3, NRDC, FBXL17, RAB6A, ETFA, ST6GAL2, CYFIP1, CSGALNACT1, TOP2A, YARS1, ASAP1, GOSR1, HSP90AA1, YWHAG, CEP192, NCOA2, GGA2, RAB10, LDLR, METTL16, KDM2A, RALY, MPP3, INO80, WWOX,
NEMF, RAP1B, LDLRAD3, DNM2, ZFAND3, XPO4, MED13, USP34, MCU, OPA3, RHPN2, CORO1C, GBE1, SIK3, MLPH, NUP160, EFNA5, AQR, BRIP1, ERRFI1, KPNA2, CCND1, GTF2I, NCOA3, IBTK,
LUC7L, CTBP2, USP32, PPP1R12B, DNAJC22, PRPF8, NPLOC4, LDHB, GPATCH8, PPP1R12A, GPRIN3, TNPO1, BLTP2, MLLT10, PMEPA1, CLIP1, KDM3B, TOM1L1, HNF1A, RALGAPA1, ICE2, DHRS3, SUMF2, VSIG10, SSH2,
TAF15, ATM, DLGAP5, FTL, CYRIB, RBFOX3, CLIP2, STX8, ALDH3A2, RBM47, SHTN1, BRAF, PLEKHA6, KMT2C, RFWD3, ATE1, FAM20B, TBC1D22A, IGSF11, TTC28, RBM6, CCDC91, SIPA1L3, MKI67, SFXN5,
SETBP1, PTGR1, ZNF148, TLK2, PDE8A, FOXK2, MYO10, MFF, KLF5, SLC7A5, PHACTR4, RBM39, ZSWIM6, ANKRD11, HSP90AB1, ZEB1, BPTF, RNF38, HIP1, OSGIN2, PTBP2, UNC13B, PTK2, AURKA, CDK19,
UBE2G1, NINL, EXOC6, FBXO17, PAFAH1B1, SP3, PPP4R3A, ACACA, PRR11, AGO2, RBL1, RBM33, KRT81, MSI2, CNTNAP3B, FCGBP, ELMO1, HDAC8, BAIAP2L1, R3HDM2, POC1B, DENND4C, ARL15, CTDSPL2, TXN2,
ENOSF1, GCLM, RSRC1, NUMB, MAP3K2, CDC27, WAC, STAT5B, JMJD1C, DHDDS, DNA2, RCOR1, FOSL1, CPLX2, NUSAP1, POLR1A, FANCA, CLASP2, TMEM65, SHLD2, TAOK1, TP53, DYRK1A, FAF1, PCSK6,
MYO9B, PARN, EXT1, U2SURP, SEPTIN6, DIS3L2, FLNB, CKAP5, GNPDA1, CENPP, EHMT1, PUS7, NFX1, SVIL, EPB41L1, CEP350, RARS1, OLA1, GRAMD1B, ATP2A2, KIF4A, ELF2, AGAP1, SLC7A11, HGD
